CPC008 VCAP 24H-vu0418000-1-10.0
Homo sapiens, Enrichr library LINCS L1000 Chem Pert

Set type: genes differentially expressed after treatment with a drug or compound
Resource: https://clue.io/

Up-regulated or higher (14):
LSM14A, ITGB4, COL11A1, ZNF783, ZNHIT6, ITPK1, ZNHIT3, DSG2, ZNHIT2, GNB5, CORO1A, ZNF79, LILRB3, ZNF787

Down-regulated or lower (8):
- PTPRK (protein tyrosine phosphatase receptor type K)
- DAXX (death domain associated protein)
- IGHM (immunoglobulin heavy constant mu)
- FBRS (fibrosin)
- GNAS (GNAS complex locus)
- FKBP1A (FKBP prolyl isomerase 1A)
- ZNF862 (zinc finger protein 862)
- UGDH (UDP-glucose 6-dehydrogenase)
